AB-16-LY07_10uM
Homo sapiens, Harmonizome dataset NIBR DRUG-seq U2OS MoA Box Gene Expression Profiles

Dose=10uM, Nortriptyline, K(ir) 4.1 Blockers targeting KCNJ10 (Novartis, 4543)

Link: https://pubchem.ncbi.nlm.nih.gov/compound/4543
Set type: drug perturbation
Association: gene-drug perturbation associations by differential expression of gene following drug perturbation
Measurement: gene expression by RNA-seq

Increased expression (80):
NPC2 SCD FDPS DHCR7 ERG28 FDFT1 HDAC5 CRYAB CD63 TNNI3 TMSB10 AP1M2 ATP6V0B RPL13A SUN3 MVD SERF2 RPL23 APOBEC3B LAMTOR4 RPL15 QPRT SH3D19 RPS4X RPL6
FADS2 ARPC1B RPS16 ACSS2 DBI RPL19 RPL28 RPS11 GUK1 NNMT TIMP1 BLOC1S1 UXT PFDN5 RPLP2 UBA52 RPS9 RPL27A ZNHIT1 MYL12B MUSK FAU RPS8 C12orf57 RPS19
RPL10A ZNF90 RNF181 COX7C ITGB5 CLCNKA RPL37 SOAT2 SLC2A3 RPL7 GNAS MAFF RPL18A RPS3 MSMO1 IGFBP7 GABARAP RPS24 RPL22 TUBA1A RPS17 MYL2 PPP1R12B TMEM219 MMAB
SMIM29 MIEN1 PPIA TMEM258 RPS15A

Decreased expression (23):
- FKBP4 (FKBP prolyl isomerase 4)
- DNAJC5 (DnaJ heat shock protein family (Hsp40) member C5)
- EEF1A2 (eukaryotic translation elongation factor 1 alpha 2)
- NDUFAF8 (NADH:ubiquinone oxidoreductase complex assembly factor 8)
- CALB2 (calbindin 2)
- FUS (FUS DNA/RNA binding protein)
- COTL1 (coactosin like F-actin binding protein 1)
- TFDP1 (transcription factor Dp-1)
- IPO4 (importin 4)
- SF3B4 (splicing factor 3b subunit 4)
- TUBB (tubulin beta class I)
- EDN2 (endothelin 2)
- UNKL (unk like zinc finger)
- CD320 (CD320 molecule)
- RNPS1 (RNA binding protein with serine rich domain 1)
- MTHFD1 (methylenetetrahydrofolate dehydrogenase, cyclohydrolase and formyltetrahydrofolate synthetase 1)
- EIF3C (eukaryotic translation initiation factor 3 subunit C)
- PRPF19 (pre-mRNA processing factor 19)
- RBM3 (RNA binding motif protein 3)
- NCAPH (non-SMC condensin I complex subunit H)
- HSPBP1 (HSPA (Hsp70) binding protein 1)
- ADRM1 (ADRM1 26S proteasome ubiquitin receptor)
- CCT7 (chaperonin containing TCP1 subunit 7)
